Organism: Homo sapiens
Source: Enrichr library LINCS L1000 Chem Pert
Set type: genes differentially expressed after treatment with a drug or compound
Resource: https://clue.io/

Up-regulated or higher (172):
FOXC2, EMG1, GADD45A, FUS, EDDM3B, RASA1, ECD, GOLGB1, APMAP, ATG9A, LAP3, AVP, CA12, SPICE1, ATP5F1D, VWA7, DPYSL4, NSUN5, FAM234B, ENPP1, LAMB4, PTK2B, DHRS12, APBA1, DCUN1D4,
SPP1, AKR1C3, CLEC16A, CACNB2, ITGB3, PRY, GTF2E2, DNAH6, CAPN10, DR1, HOXB8, ANP32A, RFC5, ASPH, TMT1A, C1QB, AKR1C2, ARID1A, EGFR, CXCL5, HLA-DRA, EIF4G3, WFDC8, LEPR, ARF3,
CRH, OPRM1, BMP15, ADH5, SLC26A1, XPNPEP2, ATP6V0E1, WWC2, CREB3L1, ARHGAP19, PPP1R15A, CNMD, BMP1, CTSS, AURKA, GPD2, PPP6R1, AKR1B1, GNAT1, AASS, ADAMTS8, CHRDL1, HDC, NOL3, EPS8L1,
PRKCQ, DMTN, ARHGAP22, GHR, TMEM97, SLC2A6, PMPCA, MAP3K4, ARHGAP28, CDV3, STK10, NPY, LHCGR, EPHA3, ACAT2, ATP13A3, ABCA5, DST, DSG2, NFIB, CDKN2A, APLP1, CFH, CD93, CACNA1F,
C1QA, HSP90B1, ATRX, DDX52, DNMT3L, CXCL3, ALAS1, EIF2D, AKAP9, CA5BP1, GRIK5, EPB41L1, NOTCH1, MELK, C11orf71, SLC17A7, ACRV1, HSPH1, RASGRF1, RAB3GAP2, GNAI3, DTL, ALMS1, ACTL6B, TMEM230,
ANK1, FAM174C, TANK, CD69, DICER1, DHX8, PNLIPRP2, MRPL33, CCKAR, DYNC1LI1, LAMA1, ANKRA2, HEMK1, TBC1D9, CADM4, ZNF586, CRBN, NPAS2, NUBP2, SNHG20, CACNA1D, MAP2K2, CCDC144A, ALDOB, SPAG7,
SYK, DPF2, CACNA1I, ATP5MJ, EDEM2, APOE, ADCYAP1, IL16, FOXG1, PLPBP, MTMR7, ATXN10, CALCRL, EDEM3, AOC3, CEP85, NCR3, CDC14B, CCNA2, LHX3, NR2F6, ITGA8

Down-regulated or lower (207):
ABI2, ACSBG1, ACSL5, ACTR2, ACTR5, ADAMTS8, ADCY9, ADGRE5, ADRB2, AGPAT5, AKR7A3, AKT1, AMACR, ANKRD36BP2, ANXA2P3, APAF1, APOOL, ARFGEF1, ARID5A, ARL4A, ARMH3, ASB1, ASB9, ASGR1, AURKA,
BABAM2, BAD, BCKDHB, BCS1L, BICD2, BIN1, BLCAP, BLK, BMAL1, BRD4, BTN3A1, C2CD2, CACNG2, CALML3, CAMK2G, CAPN1, CAPN2, CBX4, CBX8, CCDC81, CCNL2, CD14, CD24, CD47, CD84,
CDC42, CDKL5, CDKN1A, CDV3, CENPC, CENPQ, CES3, CLIC3, CLINT1, CLSPN, CNIH1, CNOT6, CNOT8, COL5A1, CPSF7, CRIPT, CRISP3, CROCC, CRTC1, CSPG5, CTNND1, CTSD, CYP2A7P1, CYP2D6, DAXX,
DCAKD, DEGS1, DENR, DHTKD1, DIAPH1, DMAC2L, DNAH17, DNPH1, DOK2, DOK4, DPT, DPY19L2P2, DUSP3, DUSP4, DUX1, DYRK1B, EAF2, EDA, EFCAB14, EIF1, ELAVL2, EML3, ENC1, EXTL1, F3,
FBLN2, FBN1, FBN2, FBXW4P1, FERMT2, FTSJ1, G6PC2, GAPDH, GAR1, GBX1, GH1, GK2, GLOD4, GMDS, GPATCH3, GPR161, GPR25, GRK3, GYS1, HILPDA, HLA-DMA, IFI44L, ILRUN, INF2, INTS3,
INVS, IRF5, ITIH4, KARS1, KCNJ13, KCNJ14, KCNK15, KIAA0485, KNOP1, LINC01565, LSR, LYRM1, ME2, MFNG, MNAT1, MOG, MTFR1, MYBL2, MYL9, NAV2, NR2C2, NR2E1, NUP210, NUS1P3, OXCT1,
P2RY13, PAFAH1B1, PCLAF, PDE4DIP, PGRMC1, POLR1HASP, PRNP, PSME2, RACK1, RBM48, RBM6, RECK, RFX5, RPL39L, SEC61A2, SENP6, SHB, SIKE1, SLC25A16, SMNDC1, SNCA, SNTB2, SPTAN1, SRC, STAT5B,
STXBP1, SUGCT, TATDN2, TG, THAP11, TIMM17B, TMEM242, TRAPPC6A, TUBB6, UBE3B, UBE3C, ULK2, VPS72, YJU2, YRDC, ZC2HC1C, ZNF783, ZNF787, ZNF79, ZNF839, ZNF84, ZNHIT1, ZNHIT2, ZNHIT3, ZNHIT6,
ZNRF4, ZP2, ZPBP, ZRSR2, ZSCAN12, ZSCAN16, ZYX

Set: CPC005 VCAP 24H-vorinostat-10.0
